Organism: Homo sapiens
Source: Harmonizome dataset CMAP Signatures of Differentially Expressed Genes for Small Molecules
Set type: small molecule perturbation
Association: gene-small molecule associations by differential expression of gene following small molecule perturbation
Measurement: gene expression by microarray

Increased expression (100):
SULT1C2, HTR4, GJB4, COL14A1, HTR2A, ADAM22, ATP10A, ALOXE3, RPS11, GRK2, SH2D3A, AP4E1, PPFIBP2, ZNF484, AGER, HLA-DPA1, DOCK5, KXD1, GPR137, FXYD7, KLK3, ARHGAP35, PLCH1, FOSL2, PIGZ,
ONECUT2, LMF1, PLXNC1, BDNF, TBC1D22B, CATSPERZ, KCNE2, GNRH1, TFR2, CCKAR, RASGRP2, CAV3, CD79B, FGFR2, POU4F1, FRMPD1, ZNF235, FUT6, FCAR, HCRTR2, CCL19, FOXC1, PTCRA, RPL23AP32, PRELID3A,
RBFOX1, CCL27, PTGDS, SDC1, HTR5A, ING2, IFNA8, FBXL7, HPGD, LAMB4, RBPMS, JHY, PPP1R2C, SCARA3, SFRP4, IBSP, C8A, RAB11B, GFOD3P, SYT1, MYL11, CDON, HOXA11, ABLIM1, RNF126P1,
DMP1, VEGFC, TTC12, THY1, PDCD6, ABCB6, KCNK10, PLAAT3, EDN3, SPRR2B, MTCL2, SIX2, FAM13C, ZBTB1, TFDP3, GK2, CIITA, SLC11A1, TEX13A, ACSM1, MS4A1, RGS11, H1-3, EYA2, HTR3B

Decreased expression (99):
ACADSB SPAG1 PHACTR4 NFE2L3 CRIP1 IL2RG TPBG ITGA10 TMC5 PODXL2 HSPA4L NT5DC3 PCSK7 KIF20A MOCS3 DHRS11 KPNA4 METTL16 CBX7 RNF139 SERINC5 NHEJ1 SPP1 SLC25A23 UNC13B
SLITRK5 RNF19B FERRY3 VPS39 HSPBP1 PORCN AGPAT3 KIAA0319L FADD MTNAP1 PAK1 LOC202181 ATAD2B FOXK2 CHIC2 PRSS53 VASH2 CSNK1G3 CCRL2 CLDND1 MINAR1 ZNF667 ZNF276 PPP6R3 LINC00597
CLGN FOXD1 ZMYM3 CWF19L1 CD9 ABHD17B HMGB3P1 KLHL26 TRPS1 TNFRSF12A RNF122 UPP1 UCN ARID5A HIVEP3 SLC20A2 LIN7A FAAP24 KATNIP KLK5 CBR4 GBP2 SNIP1 RIPK1 CLCN5
SYCP2 CCDC57 PRR7 EGR3 ADGRA3 ANKFY1 TESK2 WDR76 TWSG1 CCDC106 ITGB7 DENND5B ASB7 TRAF6 GTPBP2 SLCO4A1 STX1A FBXW7 BTBD8 ZNF329 GPRC5C ASPSCR1 CDA TMEM230

Set: mevalolactone-2718
